Gene list: Vitamin K4_J82
Species: Homo sapiens
Database: Harmonizome dataset Tahoe Therapeutics Tahoe 100M Perturbation Atlas
Description: Vitamin K4 perturbation in J82 cell line (Tahoe Therapeutics)
Set type: drug perturbation
Association: gene-drug perturbation associations by differential expression of gene following drug perturbation
Measurement: gene expression by RNA-seq

Increased expression (100):
- SERPINE1 (serpin family E member 1)
- PLOD2 (procollagen-lysine,2-oxoglutarate 5-dioxygenase 2)
- FN1 (fibronectin 1)
- EXT1 (exostosin glycosyltransferase 1)
- IGFBP3 (insulin like growth factor binding protein 3)
- CD44 (CD44 molecule (IN blood group))
- SLC12A8 (solute carrier family 12 member 8)
- COL5A1 (collagen type V alpha 1 chain)
- ASPH (aspartate beta-hydroxylase)
- GBE1 (1,4-alpha-glucan branching enzyme 1)
- AKAP12 (A-kinase anchoring protein 12)
- ERBIN (erbb2 interacting protein)
- NALF1 (NALCN channel auxiliary factor 1)
- ASAP1 (ArfGAP with SH3 domain, ankyrin repeat and PH domain 1)
- PALM2AKAP2 (PALM2 and AKAP2 fusion)
- ABCA1 (ATP binding cassette subfamily A member 1)
- ZNF432 (zinc finger protein 432)
- MYH9 (myosin heavy chain 9)
- DCBLD2 (discoidin, CUB and LCCL domain containing 2)
- MSN (moesin)
- DST (dystonin)
- AGAP1 (ArfGAP with GTPase domain, ankyrin repeat and PH domain 1)
- PHACTR1 (phosphatase and actin regulator 1)
- FLNB (filamin B)
- F3 (coagulation factor III, tissue factor)
- ABI3BP (ABI family member 3 binding protein)
- SIPA1L3 (signal induced proliferation associated 1 like 3)
- PHLDB2 (pleckstrin homology like domain family B member 2)
- SMURF2 (SMAD specific E3 ubiquitin protein ligase 2)
- IMMP2L (inner mitochondrial membrane peptidase subunit 2)
- ETS1 (ETS proto-oncogene 1, transcription factor)
- INTS6 (integrator complex subunit 6)
- MICAL2 (microtubule associated monooxygenase, calponin and LIM domain containing 2)
- MCL1 (MCL1 apoptosis regulator, BCL2 family member)
- VEGFA (vascular endothelial growth factor A)
- OSMR (oncostatin M receptor)
- LAMC1 (laminin subunit gamma 1)
- UACA (uveal autoantigen with coiled-coil domains and ankyrin repeats)
- RBMS3 (RNA binding motif single stranded interacting protein 3)
- SRGAP1 (SLIT-ROBO Rho GTPase activating protein 1)
- ZBTB20 (zinc finger and BTB domain containing 20)
- RAPH1 (Ras association (RalGDS/AF-6) and pleckstrin homology domains 1)
- PODXL (podocalyxin like)
- GALNT18 (polypeptide N-acetylgalactosaminyltransferase 18)
- ENO1 (enolase 1)
- POTEF (POTE ankyrin domain family member F)
- ATXN1 (ataxin 1)
- RAI14 (retinoic acid induced 14)
- SMYD3 (SET and MYND domain containing 3)
- FOXP1 (forkhead box P1)
- LIMCH1 (LIM and calponin homology domains 1)
- VMP1 (vacuole membrane protein 1)
- MACF1 (microtubule actin crosslinking factor 1)
- ZNF841 (zinc finger protein 841)
- GLIS3 (GLIS family zinc finger 3)
- SLIT2 (slit guidance ligand 2)
- VCL (vinculin)
- PTPN14 (protein tyrosine phosphatase non-receptor type 14)
- CASK (calcium/calmodulin dependent serine protein kinase)
- RAD51B (RAD51 paralog B)
- PTK2 (protein tyrosine kinase 2)
- ABL1 (ABL proto-oncogene 1, non-receptor tyrosine kinase)
- NAV1 (neuron navigator 1)
- KLF12 (KLF transcription factor 12)
- ITGA3 (integrin subunit alpha 3)
- SDK1 (sidekick cell adhesion molecule 1)
- PCLO (piccolo presynaptic cytomatrix protein)
- HERC4 (HECT and RLD domain containing E3 ubiquitin protein ligase 4)
- LPP (LIM domain containing preferred translocation partner in lipoma)
- ERC1 (ELKS/RAB6-interacting/CAST family member 1)
- HIVEP2 (HIVEP zinc finger 2)
- MAML2 (mastermind like transcriptional coactivator 2)
- MGAT5 (alpha-1,6-mannosylglycoprotein 6-beta-N-acetylglucosaminyltransferase)
- TENM3 (teneurin transmembrane protein 3)
- LOX (lysyl oxidase)
- FAM120A (family with sequence similarity 120 member A)
- KLF7 (KLF transcription factor 7)
- KDM4C (lysine demethylase 4C)
- IQCJ-SCHIP1 (IQCJ-SCHIP1 readthrough)
- AKT3 (AKT serine/threonine kinase 3)
- SETX (senataxin)
- VEGFC (vascular endothelial growth factor C)
- COL7A1 (collagen type VII alpha 1 chain)
- KPNA4 (karyopherin subunit alpha 4)
- EIF4G3 (eukaryotic translation initiation factor 4 gamma 3)
- RABGAP1L (RAB GTPase activating protein 1 like)
- DDAH1 (dimethylarginine dimethylaminohydrolase 1)
- TPM3 (tropomyosin 3)
- THSD4 (thrombospondin type 1 domain containing 4)
- DNAH11 (dynein axonemal heavy chain 11)
- TRPC1 (transient receptor potential cation channel subfamily C member 1)
- DOCK5 (dedicator of cytokinesis 5)
- CDC42BPA (CDC42 binding protein kinase alpha)
- SEPTIN9 (septin 9)
- ADARB1 (adenosine deaminase RNA specific B1)
- MYCBP2 (MYC binding protein 2)
- DIAPH2 (diaphanous related formin 2)
- LOXL2 (lysyl oxidase like 2)
- ACTN1 (actinin alpha 1)
- EGFR (epidermal growth factor receptor)

Decreased expression (100):
FTL, GAPDH, HSPA5, HSP90B1, UGCG, DEK, PTMA, HLA-B, FTH1, MARCKS, RPS6, HMGB1, TPT1, GOLGA4, ATP13A3, ADM, RPL35A, SF3B2, RLF, RBM39, RPS8, MAP4K5, NOP58, RPL12, TPD52,
USP3, HSP90AA1, ZFP36L1, IFITM3, SPAG9, NUCKS1, TMSB10, JUN, ZNF292, NPEPPS, S100A10, GNAS, RPLP2, ANKRD10, NPM1, TUBB, YBX1, HMGB2, NUP58, PIK3C2A, RPL11, TSC22D2, PDIA3, CALR, RAD21,
ANXA1, PABPC1, WSB1, CSE1L, TRIO, TKT, UFM1, MARCHF6, WTAP, PTPRJ, KDM3A, IFI6, UBA6, RPL26, ERO1A, ARL6IP1, KMT2E, SLC25A36, SEPTIN7, RICTOR, RPL35, QKI, SQSTM1, YWHAZ, EIF4A1,
BHLHE40, ACTG1, PLIN2, NAP1L4, DPM1, POLR2A, MLF1, RPLP1, MATR3, ATP5F1E, RPL19, KRT18, LCORL, TAF1D, TFG, WAC, FXR1, RSRC2, MAP3K2, RPL5, NAP1L1, HIF1A, DLG1, BASP1, HSPH1
